Organism: Mus musculus
Source: Enrichr library HDSigDB Mouse 2021
Set type: gene signatures collected for Huntington's disease research
Resource: https://www.hdinhd.org/

Genes (54):
- Apba1 (amyloid beta precursor protein binding family A member 1)
- Arhgef9 (CDC42 guanine nucleotide exchange factor 9)
- Arpc1b (actin related protein 2/3 complex, subunit 1B)
- Atp9a (ATPase, class II, type 9A)
- Cast (calpastatin)
- Cdc50a (cell division cycle 50 P4-ATPase accessory subunit A)
- Chdh (choline dehydrogenase)
- Ckap4 (cytoskeleton-associated protein 4)
- Commd8 (COMM domain containing 8)
- Copb2 (COPI coat complex subunit beta 2)
- Copg1 (coatomer protein complex, subunit gamma 1)
- Ctps2 (cytidine 5'-triphosphate synthase 2)
- Dclk2 (doublecortin-like kinase 2)
- Ddx5 (DEAD box helicase 5)
- Eif3b (eukaryotic translation initiation factor 3, subunit B)
- Elp2 (elongator acetyltransferase complex subunit 2)
- Entpd2 (ectonucleoside triphosphate diphosphohydrolase 2)
- Farsb (phenylalanyl-tRNA synthetase, beta subunit)
- Frmd5 (FERM domain containing 5)
- Gabra1 (gamma-aminobutyric acid type A receptor subunit alpha 1)
- Gcn1 (GCN1 activator of EIF2AK4)
- Gemin5 (gem nuclear organelle associated protein 5)
- Ggt7 (gamma-glutamyltransferase 7)
- Glyr1 (glyoxylate reductase 1 homolog (Arabidopsis))
- Ift80 (intraflagellar transport 80)
- M6pr (mannose-6-phosphate receptor, cation dependent)
- Mapda (N6-Methyl-AMP deaminase)
- Mapk3 (mitogen-activated protein kinase 3)
- Myo1c (myosin IC)
- Ncam2 (neural cell adhesion molecule 2)
- Nt5c3b (5'-nucleotidase, cytosolic IIIB)
- Os9 (amplified in osteosarcoma)
- Pelp1 (proline, glutamic acid and leucine rich protein 1)
- Pgd (phosphogluconate dehydrogenase)
- Prepl (prolyl endopeptidase-like)
- Psmb1 (proteasome (prosome, macropain) subunit, beta type 1)
- Psmb6 (proteasome (prosome, macropain) subunit, beta type 6)
- Pygm (muscle glycogen phosphorylase)
- Ranbp6 (RAN binding protein 6)
- Rbm39 (RNA binding motif protein 39)
- Rims2 (regulating synaptic membrane exocytosis 2)
- Rnf14 (ring finger protein 14)
- Scfd2 (Sec1 family domain containing 2)
- Sirpa (signal-regulatory protein alpha)
- Sos2 (SOS Ras/Rho guanine nucleotide exchange factor 2)
- Tbcd (tubulin-specific chaperone d)
- Trim28 (tripartite motif-containing 28)
- Usp30 (ubiquitin specific peptidase 30)
- Vps33b (vacuolar protein sorting 33B)
- Vps41 (VPS41 HOPS complex subunit)
- Wdfy2 (WD repeat and FYVE domain containing 2)
- Wdr91 (WD repeat domain 91)
- Ybx1 (Y box protein 1)
- Zzef1 (zinc finger, ZZ-type with EF hand domain 1)

Gene list: Striatum Protein Module pM39 (Orangered4) PMID26900923
Study: PMID:26900923
